CPC007 A549 6H-mls-0390979-10.0
Homo sapiens, Enrichr library LINCS L1000 Chem Pert

Set type: genes differentially expressed after treatment with a drug or compound
Resource: https://clue.io/

Up-regulated or higher (47):
- ABCA5 (ATP binding cassette subfamily A member 5)
- AOX1 (aldehyde oxidase 1)
- ARID4B (AT-rich interaction domain 4B)
- ARID5B (AT-rich interaction domain 5B)
- ATP2A3 (ATPase sarcoplasmic/endoplasmic reticulum Ca2+ transporting 3)
- ATP5F1D (ATP synthase F1 subunit delta)
- BCAR3 (BCAR3 adaptor protein, NSP family member)
- C6orf62 (chromosome 6 open reading frame 62)
- CALCB (calcitonin related polypeptide beta)
- CAPN9 (calpain 9)
- CCKAR (cholecystokinin A receptor)
- CERS4 (ceramide synthase 4)
- CRBN (cereblon)
- DHX29 (DExH-box helicase 29)
- DMP1 (dentin matrix acidic phosphoprotein 1)
- DOCK2 (dedicator of cytokinesis 2)
- EZH2 (enhancer of zeste 2 polycomb repressive complex 2 subunit)
- FAM149B1 (family with sequence similarity 149 member B1)
- GTF2H2B (general transcription factor IIH subunit 2B (pseudogene))
- HDC (histidine decarboxylase)
- HTR5A (5-hydroxytryptamine receptor 5A)
- IPO9 (importin 9)
- ITGA2B (integrin subunit alpha 2b)
- KCNK5 (potassium two pore domain channel subfamily K member 5)
- LAMB4 (laminin subunit beta 4)
- LHCGR (luteinizing hormone/choriogonadotropin receptor)
- MLN (motilin)
- NPDC1 (neural proliferation, differentiation and control 1)
- NPRL3 (NPR3 like, GATOR1 complex subunit)
- NQO2 (N-ribosyldihydronicotinamide:quinone dehydrogenase 2)
- OXA1L (OXA1L mitochondrial inner membrane insertase)
- PAX8 (paired box 8)
- PIGV (phosphatidylinositol glycan anchor biosynthesis class V)
- PLSCR2 (phospholipid scramblase 2)
- POLR2E (RNA polymerase II, I and III subunit E)
- RADX (RPA1 related single stranded DNA binding protein, X-linked)
- RAP1GAP (RAP1 GTPase activating protein)
- SOS2 (SOS Ras/Rho guanine nucleotide exchange factor 2)
- SOX11 (SRY-box transcription factor 11)
- SYK (spleen associated tyrosine kinase)
- TMT1A (thiol methyltransferase 1A)
- UGCG (UDP-glucose ceramide glucosyltransferase)
- UGDH (UDP-glucose 6-dehydrogenase)
- XBP1 (X-box binding protein 1)
- XPNPEP2 (X-prolyl aminopeptidase 2)
- ZNF821 (zinc finger protein 821)
- ZNF83 (zinc finger protein 83)

Down-regulated or lower (26):
GFPT1 ISYNA1 GPRASP3 RETREG2 CAPRIN1 PRY BABAM2 ME2 TBC1D31 PSMA7 DNAJB1 GORASP2 ICAM1 BBS4 KHDRBS3 NOSIP GTF2E2 KAT7 CASKIN2 DNAH3 HTR3A ELOC PTK2B CLOCK FBXO21
GGA2
